CPC012 PC3 6H-BRD-K04534322-10.0
Homo sapiens, Enrichr library LINCS L1000 Chem Pert

Set type: genes differentially expressed after treatment with a drug or compound
Resource: https://clue.io/

Up-regulated or higher (29):
- NAXD (NAD(P)HX dehydratase)
- TANC2 (tetratricopeptide repeat, ankyrin repeat and coiled-coil containing 2)
- TALDO1 (transaldolase 1)
- KDM4B (lysine demethylase 4B)
- CHRDL1 (chordin like 1)
- HSD17B11 (hydroxysteroid 17-beta dehydrogenase 11)
- CPA2 (carboxypeptidase A2)
- GLI2 (GLI family zinc finger 2)
- CYP51A1 (cytochrome P450 family 51 subfamily A member 1)
- CBLL1 (Cbl proto-oncogene like 1)
- NOTCH1 (notch receptor 1)
- IDH2 (isocitrate dehydrogenase (NADP(+)) 2)
- PAX4 (paired box 4)
- UBE2C (ubiquitin conjugating enzyme E2 C)
- ADH5 (alcohol dehydrogenase 5 (class III), chi polypeptide)
- NRF1 (nuclear respiratory factor 1)
- COX7C (cytochrome c oxidase subunit 7C)
- RAB2A (RAB2A, member RAS oncogene family)
- GNB5 (G protein subunit beta 5)
- CCR9 (C-C motif chemokine receptor 9)
- SNCA (synuclein alpha)
- PTK2B (protein tyrosine kinase 2 beta)
- PSMF1 (proteasome inhibitor subunit 1)
- GNAI3 (G protein subunit alpha i3)
- AMOT (angiomotin)
- NEU2 (neuraminidase 2)
- C5 (complement C5)
- APOE (apolipoprotein E)
- BMP3 (bone morphogenetic protein 3)

Down-regulated or lower (21):
- AGTR1 (angiotensin II receptor type 1)
- AGTR2 (angiotensin II receptor type 2)
- AKTIP (AKT interacting protein)
- ARHGAP25 (Rho GTPase activating protein 25)
- BCAT1 (branched chain amino acid transaminase 1)
- CDC42 (cell division cycle 42)
- CDKN2D (cyclin dependent kinase inhibitor 2D)
- CTRB2 (chymotrypsinogen B2)
- ERBIN (erbb2 interacting protein)
- ID4 (inhibitor of DNA binding 4)
- IFNA2 (interferon alpha 2)
- ITGB5 (integrin subunit beta 5)
- MAPKAPK2 (MAPK activated protein kinase 2)
- MARS1 (methionyl-tRNA synthetase 1)
- MMP1 (matrix metallopeptidase 1)
- MPP3 (MAGUK p55 scaffold protein 3)
- MYO1F (myosin IF)
- NRP1 (neuropilin 1)
- PGRMC1 (progesterone receptor membrane component 1)
- SEC61A2 (SEC61 translocon subunit alpha 2)
- SNTB2 (syntrophin beta 2)
